Organism: Homo sapiens
Source: Enrichr library LINCS L1000 Chem Pert
Set type: genes differentially expressed after treatment with a drug or compound
Resource: https://clue.io/

Up-regulated or higher (128):
- POLR1D (RNA polymerase I and III subunit D)
- CITED2 (Cbp/p300 interacting transactivator with ED-rich tail 2)
- MAP3K8 (mitogen-activated protein kinase kinase kinase 8)
- CIRBP (cold inducible RNA binding protein)
- AGR2 (anterior gradient 2, protein disulphide isomerase family member)
- XIST (X inactive specific transcript)
- AMIGO2 (adhesion molecule with Ig like domain 2)
- NCK2 (NCK adaptor protein 2)
- LXN (latexin)
- N4BP2L2 (NEDD4 binding protein 2 like 2)
- PTPN12 (protein tyrosine phosphatase non-receptor type 12)
- FOXO3 (forkhead box O3)
- CDK7 (cyclin dependent kinase 7)
- MTUS1 (microtubule associated scaffold protein 1)
- NRIP1 (nuclear receptor interacting protein 1)
- ZNF217 (zinc finger protein 217)
- VNN1 (vanin 1)
- TM4SF1 (transmembrane 4 L six family member 1)
- PDGFC (platelet derived growth factor C)
- BACE2 (beta-secretase 2)
- RPL36 (ribosomal protein L36)
- LAMP2 (lysosome associated membrane protein 2)
- RASGRP1 (RAS guanyl releasing protein 1)
- BASP1 (brain abundant membrane attached signal protein 1)
- CST1 (cystatin SN)
- DEPP1 (DEPP autophagy regulator 1)
- RTN2 (reticulon 2)
- SNHG32 (small nucleolar RNA host gene 32)
- TIMP2 (TIMP metallopeptidase inhibitor 2)
- MXI1 (MAX interactor 1, dimerization protein)
- GBP2 (guanylate binding protein 2)
- DSG2 (desmoglein 2)
- CD99 (CD99 molecule (Xg blood group))
- AHNAK (AHNAK nucleoprotein)
- EXOC1 (exocyst complex component 1)
- CBLB (Cbl proto-oncogene B)
- CDK5RAP3 (CDK5 regulatory subunit associated protein 3)
- IGFBP2 (insulin like growth factor binding protein 2)
- KDM3A (lysine demethylase 3A)
- ERAP2 (endoplasmic reticulum aminopeptidase 2)
- CD36 (CD36 molecule (CD36 blood group))
- IRS2 (insulin receptor substrate 2)
- CTBP2 (C-terminal binding protein 2)
- KLHDC2 (kelch domain containing 2)
- ATXN1 (ataxin 1)
- DHRS3 (dehydrogenase/reductase 3)
- GOLM1 (golgi membrane protein 1)
- GABRP (gamma-aminobutyric acid type A receptor subunit pi)
- MTSS1 (MTSS I-BAR domain containing 1)
- TOMM20 (translocase of outer mitochondrial membrane 20)
- IMPDH2 (inosine monophosphate dehydrogenase 2)
- TMPRSS3 (transmembrane serine protease 3)
- CRYBG1 (crystallin beta-gamma domain containing 1)
- RGS10 (regulator of G protein signaling 10)
- CTSL (cathepsin L)
- ARHGAP29 (Rho GTPase activating protein 29)
- EIF4B (eukaryotic translation initiation factor 4B)
- SOX9 (SRY-box transcription factor 9)
- ZKSCAN1 (zinc finger with KRAB and SCAN domains 1)
- TAF1D (TATA-box binding protein associated factor, RNA polymerase I subunit D)
- S100P (S100 calcium binding protein P)
- ABCG1 (ATP binding cassette subfamily G member 1)
- NSA2 (NSA2 ribosome biogenesis factor)
- SWAP70 (switching B cell complex subunit SWAP70)
- IL18 (interleukin 18)
- AUTS2 (activator of transcription and developmental regulator AUTS2)
- RIOK3 (RIO kinase 3)
- RPL14 (ribosomal protein L14)
- SMAD3 (SMAD family member 3)
- ITGB5 (integrin subunit beta 5)
- CDC42BPA (CDC42 binding protein kinase alpha)
- ANKRD36B (ankyrin repeat domain 36B)
- HBP1 (HMG-box transcription factor 1)
- RHOBTB1 (Rho related BTB domain containing 1)
- MLPH (melanophilin)
- MAFF (MAF bZIP transcription factor F)
- CYTH1 (cytohesin 1)
- HES1 (hes family bHLH transcription factor 1)
- TMEM63A (transmembrane protein 63A)
- TMC5 (transmembrane channel like 5)
- ELF3 (E74 like ETS transcription factor 3)
- GALNT7 (polypeptide N-acetylgalactosaminyltransferase 7)
- NPM1 (nucleophosmin 1)
- RSL1D1 (ribosomal L1 domain containing 1)
- C5AR1 (complement C5a receptor 1)
- EIF3D (eukaryotic translation initiation factor 3 subunit D)
- DAPK1 (death associated protein kinase 1)
- PTX3 (pentraxin 3)
- RANBP2 (RAN binding protein 2)
- MVP (major vault protein)
- N4BP2L1 (NEDD4 binding protein 2 like 1)
- NPIPB3 (nuclear pore complex interacting protein family member B3)
- SH3YL1 (SH3 and SYLF domain containing 1)
- INPP4B (inositol polyphosphate-4-phosphatase type II B)
- RND3 (Rho family GTPase 3)
- CAMK2N1 (calcium/calmodulin dependent protein kinase II inhibitor 1)
- SDC4 (syndecan 4)
- TNIP1 (TNFAIP3 interacting protein 1)
- CD55 (CD55 molecule (Cromer blood group))
- DARS1 (aspartyl-tRNA synthetase 1)
- NBPF10 (NBPF member 10)
- TCF7L2 (transcription factor 7 like 2)
- RIPOR2 (RHO family interacting cell polarization regulator 2)
- GPR37 (G protein-coupled receptor 37)
- NOTCH2NLA (notch 2 N-terminal like A)
- VCAN (versican)
- MARCKS (myristoylated alanine rich protein kinase C substrate)
- ABCC3 (ATP binding cassette subfamily C member 3)
- PPBP (pro-platelet basic protein)
- GRB10 (growth factor receptor bound protein 10)
- CCNG2 (cyclin G2)
- REG3A (regenerating family member 3 alpha)
- MAP7 (microtubule associated protein 7)
- PLAGL1 (PLAG1 like zinc finger 1)
- IGBP1 (immunoglobulin binding protein 1)
- EFNA1 (ephrin A1)
- SECISBP2L (SECIS binding protein 2 like)
- ANXA11 (annexin A11)
- ST13 (ST13 Hsp70 interacting protein)
- MGLL (monoglyceride lipase)
- LINC00342 (long independently transcribed non-coding RNA 342)
- LGALS8 (galectin 8)
- RAP1GAP (RAP1 GTPase activating protein)
- GLRX (glutaredoxin)
- TUBA1A (tubulin alpha 1a)
- VPS28 (VPS28 subunit of ESCRT-I)
- CTSS (cathepsin S)
- DUSP4 (dual specificity phosphatase 4)

Down-regulated or lower (127):
- ABCD3 (ATP binding cassette subfamily D member 3)
- ADGRG2 (adhesion G protein-coupled receptor G2)
- ADH1B (alcohol dehydrogenase 1B (class I), beta polypeptide)
- ATAD2 (ATPase family AAA domain containing 2)
- ATP6V0E2 (ATPase H+ transporting V0 subunit e2)
- AURKA (aurora kinase A)
- BIRC5 (baculoviral IAP repeat containing 5)
- BTG3 (BTG anti-proliferation factor 3)
- C1QBP (complement C1q binding protein)
- C1R (complement C1r)
- C1S (complement C1s)
- C3 (complement C3)
- C4BPA (complement component 4 binding protein alpha)
- CALR (calreticulin)
- CCL19 (C-C motif chemokine ligand 19)
- CCNA2 (cyclin A2)
- CCR2 (C-C motif chemokine receptor 2)
- CDC20 (cell division cycle 20)
- CDC25A (cell division cycle 25A)
- CDC6 (cell division cycle 6)
- CDC7 (cell division cycle 7)
- CDK1 (cyclin dependent kinase 1)
- CDKN2C (cyclin dependent kinase inhibitor 2C)
- CDKN3 (cyclin dependent kinase inhibitor 3)
- CENPA (centromere protein A)
- CENPU (centromere protein U)
- CES1 (carboxylesterase 1)
- CHRDL1 (chordin like 1)
- CKLF (chemokine like factor)
- CKS2 (CDC28 protein kinase regulatory subunit 2)
- CTPS1 (CTP synthase 1)
- CXCL13 (C-X-C motif chemokine ligand 13)
- CXCL9 (C-X-C motif chemokine ligand 9)
- CYCS (cytochrome c, somatic)
- CYP1B1 (cytochrome P450 family 1 subfamily B member 1)
- CYP4B1 (cytochrome P450 family 4 subfamily B member 1)
- DBF4 (DBF4-CDC7 kinase regulatory subunit)
- DCK (deoxycytidine kinase)
- DCN (decorin)
- DCXR (dicarbonyl and L-xylulose reductase)
- DHCR24 (24-dehydrocholesterol reductase)
- DHRS2 (dehydrogenase/reductase 2)
- DTL (denticleless E3 ubiquitin protein ligase adapter)
- EBP (EBP cholestenol delta-isomerase)
- EMP2 (epithelial membrane protein 2)
- FASN (fatty acid synthase)
- FBXO21 (F-box protein 21)
- FEN1 (flap structure-specific endonuclease 1)
- FGFR3 (fibroblast growth factor receptor 3)
- FGG (fibrinogen gamma chain)
- FGL2 (fibrinogen like 2)
- FRZB (frizzled related protein)
- GINS2 (GINS complex subunit 2)
- GLRX2 (glutaredoxin 2)
- GNAS (GNAS complex locus)
- GYG1 (glycogenin 1)
- GZMK (granzyme K)
- H2AX (H2A.X variant histone)
- H4C3 (H4 clustered histone 3)
- HIGD1A (HIG1 hypoxia inducible domain family member 1A)
- HP (haptoglobin)
- HSPA1A (heat shock protein family A (Hsp70) member 1A)
- ICMT (isoprenylcysteine carboxyl methyltransferase)
- INSIG1 (insulin induced gene 1)
- ITM2A (integral membrane protein 2A)
- KRT14 (keratin 14)
- KRT5 (keratin 5)
- LAMP5 (lysosome associated membrane protein 5)
- LBR (lamin B receptor)
- LMO4 (LIM domain only 4)
- LTB (lymphotoxin beta)
- LTF (lactotransferrin)
- LUM (lumican)
- MALT1 (MALT1 paracaspase)
- MATN2 (matrilin 2)
- MCM4 (minichromosome maintenance complex component 4)
- MELK (maternal embryonic leucine zipper kinase)
- MLEC (malectin)
- MPZL1 (myelin protein zero like 1)
- MTCH2 (mitochondrial carrier 2)
- MYCBP (MYC binding protein)
- NAT1 (N-acetyltransferase 1)
- NPTX2 (neuronal pentraxin 2)
- PARP2 (poly(ADP-ribose) polymerase 2)
- PBK (PDZ binding kinase)
- PCCB (propionyl-CoA carboxylase subunit beta)
- PCP4 (Purkinje cell protein 4)
- PENK (proenkephalin)
- PLN (phospholamban)
- PON3 (paraoxonase 3)
- POP5 (POP5 ribonuclease P/MRP subunit)
- PPIC (peptidylprolyl isomerase C)
- PSMD14 (proteasome 26S subunit, non-ATPase 14)
- PTGDS (prostaglandin D2 synthase)
- PTTG1 (PTTG1 regulator of sister chromatid separation, securin)
- RIMS3 (regulating synaptic membrane exocytosis 3)
- RRM2 (ribonucleotide reductase regulatory subunit M2)
- S100A2 (S100 calcium binding protein A2)
- S100A7 (S100 calcium binding protein A7)
- SCD (stearoyl-CoA desaturase)
- SDF2L1 (stromal cell derived factor 2 like 1)
- SELENOT (selenoprotein T)
- SERPINF1 (serpin family F member 1)
- SFN (stratifin)
- SKP2 (S-phase kinase associated protein 2)
- SLC1A4 (solute carrier family 1 member 4)
- SLPI (secretory leukocyte peptidase inhibitor)
- SPC25 (SPC25 component of NDC80 kinetochore complex)
- SPP1 (secreted phosphoprotein 1)
- STMN1 (stathmin 1)
- SUB1 (SUB1 regulator of transcription)
- TCL1A (TCL1 family AKT coactivator A)
- TES (testin LIM domain protein)
- TF (transferrin)
- TMEM45A (transmembrane protein 45A)
- TMEM97 (transmembrane protein 97)
- TMPO (thymopoietin)
- TPSAB1 (tryptase alpha/beta 1)
- TPSB2 (tryptase beta 2)
- TRIP13 (thyroid hormone receptor interactor 13)
- TUBG1 (tubulin gamma 1)
- TYMS (thymidylate synthetase)
- UBE2N (ubiquitin conjugating enzyme E2 N)
- UBE2S (ubiquitin conjugating enzyme E2 S)
- VRK1 (VRK serine/threonine kinase 1)
- WSB2 (WD repeat and SOCS box containing 2)
- ZWINT (ZW10 interacting kinetochore protein)

Gene set: LJP006 SKBR3 24H-torin-1-0.37
